# ANTI CD3

Organism: Mus musculus
Source: PTMsigDB
Category: sites that change under a treatment, curated by PhosphoSitePlus

Proteins with sites that go up (9):
- Plcg1 (phospholipase C, gamma 1): Y783 up; PMID 16456002, 19917685
- Lcp2 (lymphocyte cytosolic protein 2): Y128 up; PMID 16456002, 18342008
- Akt1 (Akt serine/threonine kinase 1): T308 up; PMID 20691662, 20580720
- Mapk14 (mitogen-activated protein kinase 14): T180 up; Y182 up; Y323 up; PMID 15735648, 15735649, 19324872
- Zap70 (zeta-chain (TCR) associated protein kinase): Y318 up; PMID 15268851, 17507376
- Mapk3 (mitogen-activated protein kinase 3): T203 up; Y205 up; PMID 17719247, 18976935, 16456002, 17045823, 17382377, 20688918
- Cd3e (CD3 antigen, epsilon polypeptide): Y181 up; Y170 up; PMID 9312149, 20438120
- Ptk2b (PTK2 protein tyrosine kinase 2 beta): Y881 up; PMID 11911819, 20688918
- Mapk1 (mitogen-activated protein kinase 1): T183 up; Y185 up; PMID 17719247, 18976935, 16456002, 17045823, 17382377, 20688918
